Organism: Homo sapiens
Source: BioGRID ORCS
Library: Avana (CRISPRn, knockout, Cas9)
Format: Pool, negative selection
Genes scored: 17670
Analysis: CERES
Hit criterion: Score.2 (FDR) < 0.05
Study: Meyers RM (2017), PMID 29083409

Hits (2202):
AIRIM, SS18L2, BUB3, RAN, EEF2, POLR2L, PPWD1, SF3A1, SNRNP200, DONSON, TBC1D3C, SNRPD1, RACK1, CDC123, RRM2, MASTL, PCNA, FARSB, PSMA6, PSMD14, DPAGT1, VPS25, RPL37, PSMB3, MYC,
CCT3, PRPF19, PSMD7, TRMT112, PSMB6, YARS1, RPL12, MIS18A, POLR2J, ATP6V1B2, SARS1, WDR43, EIF2S1, CDK7, DYNLRB1, WEE1, SBDS, TXNL4A, ANKLE2, NEDD1, SNRPB, DDX49, CHAF1B, SRSF2, RUVBL1,
CDC45, PSMA1, DBR1, KIF11, SAE1, KPNB1, UTP4, LSM2, DDB1, THAP1, RPS20, MED11, DDX56, CCT4, PSMB5, INTS11, GINS2, PFDN2, POLR2I, CLTC, TBC1D3H, WDR82, CIAO3, FAU, POLR1C,
GTPBP4, RPL32, RPL23, PSMA3, ESPL1, RPS6, LONP1, POLR3H, RPS11, POLR1A, MAK16, POLR3A, SMU1, INTS9, TUBB, DNAJC17, COPS6, YARS2, PSMA2, SFPQ, HNRNPK, TIMM10, WDR18, ATP6V0C, XAB2,
GEMIN5, CHEK1, PRPF8, SNRPF, U2AF2, KARS1, RPL11, ETF1, SF1, AFG2B, RPA1, PHF5A, URB1, CDC16, LUC7L3, SNAPC1, TOP2A, RPS16, HAUS5, TRIAP1, RRM1, UTP15, DTYMK, SPC24, RNGTT,
PSMB4, RNPC3, PSMG4, KIF18A, FBL, RPL27, NARS1, VCP, CDK1, CDC20, CPSF4, NIP7, HEATR1, BRF2, ZMAT2, DHX37, ZBTB11, RMP64, PRPF38A, RPS9, NOL10, LYRM4, PLK1, SNRNP25, CDC27,
XRCC6, SOD1, COPB1, RPS13, BUD31, POLR3B, ATP6V0B, POLD3, EIF4A1, ARMC7, RCC1, TRNT1, LRR1, RPL19, MMS22L, RPL4, CNOT3, H3C15, COPG1, CENPW, LTO1, SRP14, PELP1, GUK1, POLR2A,
PDRG1, POP5, RPL18, PUF60, SNRPA1, SNRPD2, COPA, DDX55, ANAPC11, PDCD11, CCND1, ZPR1, XPO1, CDCA8, TARS1, RPP21, SF3B5, DYNC1I2, CDAN1, HAUS1, NDC80, POLR3K, PMPCB, SCAP, ATP6V1F,
RFC2, MCM7, RFC3, ATP6V1A, PAFAH1B1, PRPF31, INTS3, PCBP2, UBE2N, RPAIN, MARS2, MAD2L2, TUBGCP2, TCP1, SDE2, RBM8A, POLR2B, AARS1, COPB2, DCTN5, COPS5, CRKL, CIAO1, SF3B4, MED30,
POLR2E, RPS29, BUB1B, CHMP6, PSMA7, WDR77, ARL2, CDC23, GINS1, SNW1, NCAPG, MARS1, ATP1A1, NIFK, PSMA5, ELL, UBTF, CDC5L, RPL24, RPL18A, ELP5, TAMM41, IARS2, PRC1, PSMC3,
RPL10A, SNRPE, DUT, DHDDS, NSF, GPN2, SEC61A1, MED8, NAA15, NOP16, SSU72, TRRAP, PRMT5, NELFB, RUVBL2, SNU13, DTL, PPP4C, CSNK2B, NEDD8, TRAPPC3, NCBP2, U2AF1, NUDT21, RSL24D1,
PWP2, ELP6, SNAPC3, RBM22, TBCB, CLNS1A, HYOU1, RPP40, NUP133, BIRC5, RPS15A, CINP, EIF3A, RPL5, SF3A2, CHD4, NCAPD3, CHMP2A, HARS1, OSGEP, TSR1, CRCP, DHX33, SUPT6H, UBL5,
EXOSC8, WDR75, RABGGTA, MCM5, WDR12, RPL9, UBE2M, PRELID1, SMG1, PMPCA, CDC7, TBCA, PDCD2, LSM8, PPP2R1A, SNAPC5, TINF2, WBP11, IMP3, CCNA2, NDUFAB1, SPOUT1, NFS1, UTP20, DDX41,
SF3B3, CENATAC, DDX54, ROMO1, RAE1, CFAP298, SAP30BP, GSPT1, CCNH, RPLP2, CARS1, POLR1E, BRIX1, PSMD4, WDR55, RPL14, AURKB, GTF2A2, EIF3E, PPA1, VHL, CHERP, EIF4A3, ALG11, RAD9A,
ATP2A2, TTC27, DAD1, PSMA4, ANAPC2, USPL1, YKT6, CENPK, MTBP, MCM4, GTF2E1, SRSF7, USP5, WDR74, HNRNPM, PFDN1, SHQ1, NOC3L, TAF1C, EXOSC10, RPLP0, HINFP, PSMD3, DHX15, RPS25,
ACTR1A, NOC4L, RPA3, RBM28, RPL8, PTPN23, ELP3, KRR1, LETM1, RPS8, POLE2, SEC13, MRPL57, MTREX, RABGGTB, SLU7, RPS14, HSPA9, ACTR2, POLR1F, UBR4, ALDOA, TRAPPC1, ATP6V1G1, VARS1,
RIC1, SPC25, HSPE1, GPN1, MRPL10, SNAPC2, SRBD1, CWC22, SAP18, XRN2, DNAAF10, TAF6, PMF1, CKAP5, TUT1, KTI12, NOL9, RSL1D1, PRPF6, POLR2C, TXN, HDAC3, SLC39A7, ARIH1, EIF3I,
RPL17, NUP43, ELOB, TRAPPC8, EXOSC5, RPL31, CDC37, INTS6, RPS3, MNAT1, WDR5, WDR7, NACA, GARS1, TARDBP, EARS2, RPS28, NVL, PSMD13, COPS3, EXOSC6, VMA22, RRP12, POLE, MRPS14,
PAK1IP1, IK, KANSL3, ECT2, ANKRD49, CSE1L, EIF5, SRSF3, MTPAP, NOP58, MCM2, NMD3, ZNHIT2, PRMT1, ALG2, NSMCE1, DDX10, PCF11, DNAJC11, SF3B2, MRPL21, DCTN6, EIF2B3, ANAPC4, FNTB,
POLR2D, SYS1, SASS6, RPS17, RBM39, EIF5A, PSMC5, ISY1, THOC7, TIMELESS, MVK, ZNF830, YRDC, EIF1AD, RPP30, NUP93, ACTL6A, SNRPG, ICE2, TOMM40, RPN1, RACGAP1, CTCF, TOMM22, GNL2,
EIF3G, RBM25, IMP4, SF3B1, TOE1, GPS1, METTL16, ORC6, NUS1, IPO9, EXOSC4, YJU2, PRKRA, PGS1, FEN1, DHX8, CPSF2, NRAS, NCAPG2, PFDN6, TIMM13, NUF2, NAE1, MIS18BP1, EIF3CL,
COPE, OIP5, MRPS6, SNRNP27, DDX42, MRPS11, PSMG1, SUPT5H, HYPK, SNIP1, CDIPT, DNM2, RPA2, RTCB, MRPS21, MRPL39, LSM7, PPP6C, PCBP1, SYMPK, NXF1, GPN3, CHCHD4, CHORDC1, CDK9,
H2BC11, EXOSC3, INCENP, NAA50, RCL1, SMC4, DPH3, ALG14, MTOR, MRTO4, PPP2CA, ISCU, SNAP23, EIF2B2, URI1, RAD21, CHAF1A, HSPD1, MDN1, CDCA5, TPI1, HAUS6, AK6, HNRNPH1, NCBP1,
IARS1, BUD23, MRPL33, CENPN, RBBP6, CTDP1, ECD, GTF2B, CPSF3, SMG6, PKMYT1, RPL7, URM1, POLD1, HARS2, PSMD6, SNRPC, ABCE1, MCM6, PLK4, ERCC2, USP36, PPP1R12A, THOC3, DYNC1H1,
PAM16, TBCC, ZMAT5, LSM3, QARS1, SBNO1, CDT1, ZCRB1, BRD4, RPL7A, RBBP4, RFT1, GAPDH, RBBP5, TMA16, TNPO3, SMC2, MCM3, NUP85, PRPF3, WARS1, PPP1R8, SRP54, RPS27A, ELP1,
FCF1, NUTF2, INTS7, MRPL16, INTS5, SPDL1, DDOST, UFD1, SETD1A, RPL27A, MPHOSPH10, PKM, NUP88, PGD, FOXD4, PHB2, GET1, RPS19, CIAO2B, PRIM1, PAXBP1, RPAP1, MRPL38, VIRMA, NSMCE3,
NOP2, SYF2, ARCN1, TOP3A, PELO, SLC25A26, HNRNPC, CNIH4, EIF3B, INTS1, RBM17, PPP1R10, CCT2, PSMG2, PYROXD1, TRAPPC4, HSPA5, ENO1, MRPL43, MFAP1, SACM1L, FDXR, NAPA, TUBG1, CENPA,
SMARCB1, MRPL53, KIF23, PSMC2, MMS19, COPS4, TPR, POLR2G, RPL3, BYSL, MRGBP, RPAP2, HIRA, ILF3, SRP72, POLR1B, RBM19, PHB1, GEMIN6, NAT10, EIF4E, ILF2, NOP10, NCAPH2, RPS18,
MRPL18, SRSF1, RRN3, METTL14, STRAP, SNRNP70, DARS1, NMT1, RARS2, TARS2, CPSF1, PPP1R2, RPP14, SF3A3, RRS1, SUPV3L1, FBXO5, SRFBP1, METTL1, MIS12, SMC3, CMTR1, UTP3, ERH, ZC3H8,
SOD2, POLR2K, TFAM, PTPMT1, CAPZB, GRPEL1, SARS2, KIN, GGPS1, ZNF559, WDR70, GTF3A, TEN1, LARS2, VPS41, H2BC13, RBBP8, SRRM1, CACTIN, MED26, MOCS3, PRPF38B, CTU2, DDX23, NOP14,
RPS24, VPS51, TBCD, ST20-MTHFS, MFN2, RFC5, RPLP1, SENP6, GTF2H4, PRELID3B, DNM1L, DDX47, EIF6, WDHD1, ACTR6, NRBP1, USP8, ZNF207, RPL13, NR2C2AP, HEMK2, SMN2, PPAN, TANGO6, UBE2L3,
NOP9, PSMB2, MRPL4, GTF2F2, AFG2A, MRPL15, MED9, CUL1, CDC42, TICRR, RBM48, ELP2, INTS4, EPRS1, DENR, PFN1, CSTF3, KRI1, ELAC2, HMGCS1, MBTPS1, ANKRD20A2P, IPO7, GINS4, KDM2A,
DCTN2, POLR3E, MED18, EXOSC2, MED6, SON, PRPF40A, TSG101, COPS8, RIOK2, PSMG3, ESF1, BCLAF1, HUS1, VMA12, NUP62, RPS3A, PCID2, CRNKL1, LSG1, POLR1H, PNPT1, BMS1, ZBTB35, WNK1,
RPS5, TELO2, SSRP1, MRPS12, RBMXL1, NLE1, LSM4, GEMIN4, AFG3L2, METTL3, PPA2, PSMD2, ANAPC13, RANGAP1, COPZ1, NOTCH2NLA, UPF2, YEATS4, NOB1, PRORP, HNRNPU, KAT8, FLII, SEC61G, MYBL2,
UBA2, CHMP4B, NUP205, RAD51D, MED17, DSN1, EFTUD2, NDUFB6, EIF2B4, H2AZ1, CCDC174, SREBF1, AQR, RPL15, GNL3, WDR3, POTEG, RBM14, RAC1, TONSL, RNMT, CMPK1, EEF1A1, KRTAP5-7, FMC1-LUC7L2,
MRPL12, NOP56, POLR2F, PABPN1, VRK1, TIMM17A, HAUS4, RPS12, RPL26, MRPL32, DIS3, PWP1, KCMF1, HJURP, RRP15, TTI2, EEF1G, NUDC, CIAPIN1, TMED7, CCAR1, POP4, MRPL41, POP7, CDC6,
RPL23A, CSTF1, CHMP5, PSMD1, SMG5, SRSF11, RPS15, FAM86B1, PSMC6, DOHH, MRPS23, DNAJA3, TRAPPC11, CCT5, IPO13, EP400, GEMIN7, HSD17B12, DDX24, AHCTF1, MSTO1, PSMC1, IPO11, SNRNP35, TLN1,
RAD17, CUL2, RPL35, TOPBP1, ZNF574, GET3, MCM3AP, POLR3C, SNUPN, AARS2, SCD, NCAPD2, CHCHD1, POLD2, NDOR1, ZNF407, RTTN, C19orf53, NDE1, COPS2, PTDSS1, GTF3C6, PSMD12, EAF1, RAB6A,
PPP1R7, RPS2, SART3, CEBPZ, HSPA14, SUPT16H, FXN, NRF1, TPX2, UBA3, HAMP, EPC2, DHPS, RCC1L, NOL12, PARS2, RAB10, GFER, RRP7A, TUBA1C, VPS28, CRLS1, PPIL4, MRPS24, DMAP1,
HNRNPL, SEH1L, TTC4, PHAX, ALG1, MAU2, ACTR8, CDK11A, MRPL55, CPSF6, RPL38, UBC, BANP, ARHGEF7, DNAJC8, MAT2A, CENPT, THAP11, RIOK1, NOM1, CENPH, MRPS9, CEPT1, BRF1, PIK3C3,
BORA, TTI1, NPLOC4, DDX21, TSLIG3B, NHP2, DDX51, NRDE2, GTF2H1, TTC1, AP2S1, PES1, MYBBP1A, EIF4G2, MRPL17, TACC3, FIS1, RAD51, E4F1, U2SURP, TPT1, NUBP2, SNRNP40, PLA2G10, PTPA,
EIF3M, RPP38, TRAPPC5, CLP1, VPS13D, SGO1, GRWD1, NELFA, CYCS, TTF2, H2BC14, NUP160, MRPL9, ILK, PABPC1, UBE2I, PLRG1, PPRC1, NOP53, XRCC3, OSTC, MRPS18C, SLC7A6OS, SPCS3, TSPYL5,
MST1, NSL1, RPL34, GINS3, 729574, SRCAP, POLG, SART1, KANSL2, SUGP1, POP1, H3C13, SNAPC4, RPS23, POLR3F, SNRPD3, RGPD6, TIMM44, ATF4, TAF7, TUBGCP3, VARS2, MVD, PMVK, RRP1,
TICAM2, ABCF1, ADAT2, GNB1L, EIF3F, CDC40, MRPL27, TUBGCP5, UTP23, MED4, ATRIP, VPS18, TFB2M, MRPL49, POLG2, PGAM1, BANF1, ACLY, KATNB1, LIMS1, CDC73, DICER1, PRPF4, GFM1, NUP107,
TUBGCP4, EXOC3, CFLAR, UTP11, PTCD3, TWNK, NAPG, DDX18, GJA3, TGS1, TMED2, CXXC1, PDCD6, EIF2B1, THOC5, EIF4G1, PNKP, AURKA, NHLRC2, CHMP3, TSEN54, WDR46, ATP5ME, RPF1, PAF1,
CTR9, PSMB7, ANAPC5, RPTOR, TAF8, LIN9, LRPPRC, PI4KA, GMPPB, YJU2B, RPL37A, KAT5, UQCRC2, SPRTN, NUP98, DDX20, HMGCR, POU5F1B, CEP43, LSM11, UPF1, COX7C, NUBP1, SCFD1, MRPS22,
ARPC4, GTF2A1, MRPS5, ATL2, RABIF, KLC2, BCAR1, HSPE1-MOB4, MRPS27, CTNNBL1, MRPL23, RPL28, DR1, SEM1, ALG1L1P, CFAP20, SPCS2, H2AC20, TBL3, CCT6A, FARS2, NOL6, ZBTB17, ATP6V1E1, ISCA2,
RPRD1B, GTF3C2, DHX36, TP53RK, TERF2, ARGLU1, EBNA1BP2, PDAP1, MAX, NSA2, REV3L, GTF2H2C, SRP68, CENPC, EIF3D, PREB, TRAIP, SSBP1, TOMM20, GOLGA6L1, PPARGC1B, DHX16, CCNK, TFAP4, BOP1,
ZNHIT3, DPH5, XPO5, METAP1, STRIP1, ANLN, EIF3H, PC, KIF14, DDX6, GTF3C1, PITRM1, WTAP, ATP5MF, ANAPC1, UTP25, METTL17, ZNG1B, FTSJ3, SNF8, VPS33A, THOC1, YPEL5, DNLZ, SETDB1,
RPAP3, TRA2B, MRPL54, RNPS1, RTRAF, VMP1, PRDM10, THG1L, UFM1, MRPL14, MRE11, CWF19L2, STIL, SKA3, YY1, MRPL20, RPL6, EXOSC7, BDP1, NAA25, FAM32A, EMC3, DDX11, EXOSC1, ZNG1C,
VPS45, RPF2, SRP19, TBCE, PPP1R11, H2BC6, LARS1, LSM6, RPN2, PRRC2A, CNOT1, RPL36, FAM25G, MRPS10, STX5, XRCC5, IFITM3, MRPL28, SSB, EFR3A, RAD51C, GAK, EEF2KMT, FGF10, ATP5F1B,
RBAK-RBAKDN, TRNAU1AP, TEX10, AHCY, WDR4, SFSWAP, GMNN, QRSL1, NPIPA1, UTP18, SRPRB, PARN, MTG2, MRPL46, ZNF763, TEDC1, DIMT1, GOLGA8K, TSEN2, CENPE, PFDN5, EPN3, HSP90B1, SMARCA5, NUP155,
GRK2, MED22, POLR2H, USP7, UBR5, MRPL35, NDUFB4, MRPS35, LIN54, COX17, PTBP1, SIN3A, POLR3D, RNF8, BRAT1, NBPF11, ATR, AQP7, WDR83, TOP1, HAUS3, DDX59, GTF2H3, ZNF492, ORC1,
EFL1, FOSL1, COASY, C1D, YAE1, POLA2, MEPCE, RPL17-C18orf32, KRABD5, URB2, MRPS16, RPL7L1, JAZF1, CMIP, MRPS30, SGF29, AAMP, PDE4DIP, CCDC86, NPAT, CCT8, H2AC12, ICE1, LENG8, PDCD5,
SF3B6, WWTR1, BUB1, LAMTOR4, WDR24, CD2BP2, MED28, MRPS18A, SURF6, NUDCD3, TEDC2, MRPL40, WDR25, BUD13, NAA20, H2AC13, SMG7, SLC35B1, ZNF236, TMEM258, MRPL19, NOC2L, LTV1, NKAPD1, PNN,
DCTN3, RNF40, PPP2R3C, OR1D2, ING3, MRPL3, MED7, ZCCHC9, NAF1, GTF2E2, ZC3H18, USE1, EXOC4, NOL11, LAMTOR2, TAF10, PXN, NDUFA2, FIP1L1, NDUFB7, TSFM, H3C11, KNTC1, OXSM, SDHD,
ZNHIT6, CDK6, ACTG1, CYC1, SPATA31A6, NFYB, EWSR1, FARSA, UBE2C, COX5A, NFYC, POT1, GRSF1, THAP12, SRP9, ELP4, PSD4, RBM4, H2BC4, CSNK1A1, STRN, TXNRD1, CCDC59, SMNDC1, ARMC5,
DPH6, OST4, INTS14, OTOP1, UQCRFS1, HSCB, KIF22, RAB7A, MRPS25, RTF2, RPE, TAF5, AKIRIN2, CHMP7, ISG20L2, IFITM2, RBM42, PDPK1, MAGOH, SKIC8, INS, RPUSD4, BRD8, DHX9, PSMB1,
TRMT10C, INTS8, CTU1, SETD2, COX15, BCAS2, ANAPC10, CCNB1, TAF1D, MAD2L1BP, ZW10, AATF, ACIN1, OR4F4, EIF4B, NDUFB10, FNTA, MRPS31, AURKAIP1, RARS1, MRPL45, XRN1, ADAT3, MCMBP, EXOC1,
ZNF622, SDHC, C9orf78, RUMY2, ACTB, CHTF8, DDX27, SINHCAF, TCERG1, DBF4, ACACA, TRAF2, ZNF382, MRPS18B, COG2, TCOF1, UBAP1, NUP153, EPOP, ARF4, PSMD11, WAC, MYH9, SRF, PPP1CB,
SDHA, XRCC2, NDUFAF8, MRPS34, CAMLG, NBAS, MRPL36, TUBE1, NCKAP1, DPH2, ADSL, RRAGA, PPIL1, RPSA, ESS2, SMC5, EXOC8, NOPCHAP1, DOLK, CLASRP, COA7, STX4, RFC4, SKA1, MED20,
SRPRA, GBF1, SRSF10, TUBB8, CEP131, MED21, MRPL34, NDUFS2, DPPA5, C1QBP, NDUFA8, GOLGA6A, CNOT9, UBA5, PIK3R4, IBA57, NPIPB5, DNAJC13, HGS, UBQLN4, VEZT, ATP5F1C, ABHD11, KRTAP4-2, PCYT1A,
UNC45A, FAM133B, CDK12, DNAJC9, HAPSTR1, NOL7, VPS4A, CCNL1, CHMP1A, MED29, COG3, NDUFS1, ACO2, NCAPH, LSM10, TERF1, ANAPC15, SEPSECS, POLRMT, MRPS7, PET117, BCL2L1, NDUFS5, DPH1, PRKRIP1,
TAF1B, ESPN, MRPL2, CEP295, PPP1CA, METAP2, AGAP6, SKP2, LRRC37B, HMGN2, GLMN, NFKBIE, NDUFS8, CCDC51, ETFB, RMI1, RANBP2, TFIP11, PPP4R2, CIT, ATP6V1H, AASDHPPT, CSDE1, UBE2D3, TRMT5,
SUGT1, ACTR10, PSMC4, WDR73, GAR1, KDM8, MSL1, PDCD7, MTRNR2L8, GSTT2B, LINC03124, LRRC37A3, USF2, TIMM23, GRHL2, NSMCE2, ZNF816-ZNF321P, OR1E2, SP2, DCPS, GPI, POLR1G, PSMD8, H3-3A, RTF1,
PPP1R15B, MEN1, TFDP1, VPS29, NAA35, VPS72, DDX46, RPL41, SLC25A3, GPHRA, RGP1, BRK1, NUP214, MIPEP, COMMD8, TMED8, HLA-C, DNTTIP2, GLE1, PPIE, DCTN1, INTS2, NOLC1, NSUN4, STX18,
ALYREF, IFT70A, MRPL22, EMC1, IRS2, UQCRB, SDAD1, SMC6, SSBP3, EMC7, NDUFA6, RBSN, NDUFAF3, PPIL2, DPF2, WDR33, MRPS28, HAUS8, MYO1H, H2AX, TADA3, NPIPB6, NDUFAF7, SMARCA4, MTERF4,
NDUFB8, GCN1, HECTD1, TXNL4B, STN1, YTHDF2, HOXD13, BARD1, CENPX, RPS27, GMPS, UQCRH, INO80B, STXBP3, FNBP4, PTCD1, DAP3, TLCD1, TSC22D2, DLG1, CFDP1, TFB1M, MRPL1, ARPC3, INTS15,
CYFIP1, SLC25A1, IDI2, SARNP, OR7D4, GTF2H2, RSRC2, TIMCC, ARGFX, CENPS, TTK, NDUFA11, DCLRE1B, RPS7, NAGLU, CARS2, GTSE1, SERBP1, DPY19L2, ARRB1, MOG, COQ4, RBM15, SHOC2, AP2M1,
TMSB10, CS, PPAN-P2RY11, ATP5F1E, MED1, ATP6V1C1, H2BC3, BTF3, UPF3A, EGLN2, UBE2S, GADD45GIP1, TFRC, GATC, CEP97, TAF2, TIMM9, RPL36AL, GATB, MRPS26, GGTLC2, CHCHD2, INTS13, GTF3C3, MRPL44,
MRPS2, TEAD3, TUBA1B, PPM1E, EDC4, SNRPA, RNF168, PYM1, CFL1, CNN2, ZFP1, PTK2, FASN, FAF2, ZNF254, RPUSD3, COX11, SEPTIN2, ASF1A, TBC1D3B, ELOA3BP, CPAP, SRRM2, TM7SF2, ZNG1E,
RNF20, IGSF3, BPTF, MED25, MUS81, ANKRD11, GOLGA8N, CENPF, ZNF14, EIF5B, SEC61B, CUL3, PPIA, STAT5A, MIOS, CCP110, ORC4, TVP23C, MRPL30, DDX19A, TIPIN, MRPL50, TRPV3, SAMD4B, MED24,
CEP192, PRODH2, RTEL1, BBS1, RPL29, TEPSIN, GTF3C4, DDX5, TUBGCP6, NDC1, TAF1A, CHD1, ABCG1, ZNF506, EIF2S2, RNF4, ZSCAN20, TIMM22, CABP4, ZFP90, NARS2, THOC6, RHOA, LCE1C, PPP6R3,
NDUFB2, ZNF442, WDR83OS, FLOT1, TMEM170B, BOLA2, NUP54, NUDT4, SDHB, HCRTR1, LARP1, LSP1, ARID2, NFRKB, SPDYE2, TRIM37, ZNHIT1, ODR4, MRPL48, USP39, YEATS2, NSD1, KRTAP5-9, FSAF1, ACTR1B,
NXT1, COQ7, COX5B, ZWINT, GTF2I, BIRC6, TGIF1, COMMD3, EIF3L, GTF3C5, MCRS1, UCHL5, RNF14, FRG2, GALP, TRIT1, MRPL24, APC, TADA2A, YJEFN3, DAZAP1, COP1, NCOA4, OR5K2, C1QTNF4,
INTS12, WDR26, IGF1R, UBA52, BRCA1, KBTBD4, ARFRP1, MZT1, TRUB2, OR7A10, AGAP5, DNAJB6, TKT, PIK3CA, STX10, SLBP, H2BC18, NASP, CWC27, UQCRQ, H2AC4, WARS2, GPATCH1, SCAF4, MAD2L1,
CENPP, LAMTOR3, ORC5, NDUFC1, SEC63, H2AC18, LTBP3, TEAD4, DARS2, ZNF688, NELFCD, EEF1B2, ZNF687, MLST8, RCOR1, HS6ST1, H2AC14, CMKLR1, UFL1, SDHAF2, ZFP69B, MED16, CAND1, ATP5PB, HSPA13,
CDK2AP2, NPM1, NBPF3, DHX29, BRCA2, MYADM, MRPL13, KDSR, STON1-GTF2A1L, CRIPTO, CLSPN, DNMT1, SCYL1, SMARCE1, PACS1, COX18, TRIR, IYD, NPEPPS, LIG3, MICOS10, PYGM, MTG1, MT2A, VPS37A,
SLC7A5, UBIAD1, KRT10, TUBA4A, IRF2BP2, COG8, XYLT2, CDK2, DRAP1, NDUFC2, NOL8, RPS19BP1, SCO1, RRP9, CCDC88B, H2BC15, GPR61, GABPB1, TGFBRAP1, TMED10, MRPL37, CHKA, TNNT2, KIFBP, KANSL1,
PROCA1, TUFM, MRPL47, CDK4, RMI2, BET1, CARM1, DROSHA, ASF1B, ZNF24, KNL1, WDR54, MCAT, ZNF676, RXRA, NDUFS3, ZFC3H1, P2RY6, NPIPA5, COX6C, EXOC2, OR2T3, ZFP36L1, BRMS1, PLEKHG3,
SLC3A2, TUSC3, RNASEK, COX19, NDUFAF1, NUCLEOLIN, CXCL14, KLF16, NUP58, ZC3H13, COQ6, DYNLL1, ABT1, BHLHA15, NUFIP1, BIRC2, PDS5A, EXOSC9, RBFA, RNF5, TMX2, LCMT2, ATP5PF, PNO1, ASB4,
ASNS, MRM3, PLEKHN1, ZNF317, FASTKD5, PRPF18, DDA1, NPB, GOLGA6L10, NUDCD2, ZNF629, OPA1, SKP1, TRIP13, REXO2, GGNBP2, DHFR, POC1A, UQCRC1, SLC9B1, CCS, TUBA1A, WASHC5, FDPS, PSME1,
PDCD6IP, FUBP1, RBM4B, OR1J1, ZFR, GSTP1, CLPB, NSMCE4A, RPIA, CCDC137, NDUFB3, GON4L, ITGAV, UQCC2, CYS1, RPL13A, BTAF1, STIMATE-MUSTN1, MED19, FCGR1BP, UBXN4, ADAR, WSCD2, FYTTD1, PCM1,
SNX32, CACNB3, TSEN34, CYP2A13, CHTOP, NACC1, LCMT1, PPY, NEMF, ATP5MG, RBM33, TPP2, OR6F1, TM2D2, SLC7A8, MEX3A, JUNB, GTF2F1, UQCR10, KLHL11, ATP5F1D, BOD1L1, TSSK3, OR4F21, CADM4,
FANCF, SCNM1, ZDHHC17, PPIH, FOXL2, SRSF6, INTS10, CEP135, TBC1D3F, USP10, CST6, ZC3HC1, PPME1, XRCC1, HNRNPA2B1, ZNF728, ANKRD36, IHO1, RFC1, KCTD10, MTF1, PCNX3, DOLPP1, SEC16A, GAL,
DNAJC19, SAP130, ORAI3, BRPF1, TWF1, OR2M3, ATP1B3, AXIN1, PCDHA13, XTBD1, DDX1, WASHC4, NELFE, CCDC12, PAXIP1, SLC38A7, GATAD2A, PHF12, FOXD4L6, ZNF593, HNRNPA0, CYB5R4, EEFSEC, USP37, RPS21,
MOK, CEP152, COX10, LTB4R2, ST20, HMGXB3, LEO1, GOSR2, ACTR3, BACC1, H2AC8, LENG1, SEC62, SDC1, MARK2, PRPF39, TMEM240, LYRM2, RAD52, MYL12A, NUCB1, RHOQ, TMEM97, OR7G1, DUOXA2,
UVRAG, CFD, ARMC6, TIPARP, ORC3, NDUFA10, NUP35, RASGRP2, RELL2, CYP4F11, TLK2, ENKD1, ATXN7L3, MANF, ACTR5, ZNF69, RAF1, PABIR1, DHODH, PALB2, WDR48, TMEM184A, TMCO6, GSDMA, METTL23,
MAP3K11, PSTK

Screen: Cell-essential genes in BFTC-905
To identify gene hits at an FDR < 0.05, ORCS estimated FDRs for the CERES Avana dataset using customized gold-standard positive and negative sets of genes. The custom positive set included genes essential in at least 90% of cell lines in both the CERES Avana dataset (PMID:29083409) and the 10 lines included in Bertomeu et al. (PMID:29038160). The custom negative set included genes essential in zero cell lines from one of the two datasets and in <=10% of the other dataset.
Cells: BFTC-905 (Cancer Cell Line)
Setup: Timecourse, 21 Days
Phenotype: cell proliferation
